Organism: Homo sapiens
Source: Enrichr library LINCS L1000 Chem Pert Consensus Sigs
Set type: genes differentially expressed after treatment with a drug or compound
Resource: https://maayanlab.cloud/sigcom-lincs/#/Download

Up-regulated or higher (241):
A2M, ABCC5, ACSL1, ACTA2, ADCY2, AKR1B1, AKR1C3, AKR7A2, ALDH1A1, ALDH3A1, ALDH5A1, ANAPC13, ANGPT2, APBB2, APOBEC3B, ARMCX2, ATP5MC2, ATP8B4, AUTS2, AZGP1, B3GALNT1, BACE2, BASP1, BPIFA1, BSPRY,
CAPG, CAPN7, CAPZB, CCL5, CCN2, CCNG1, CCR7, CD177, CD19, CD3D, CD40, CD59, CD74, CD83, CDC20, CDK2AP1, CENPU, CEP57, CEP68, CETN2, CGGBP1, CHGB, CHMP6, COG5, COL1A2,
COL6A2, COL6A3, COL9A2, CPE, CREM, CRIP1, CRYM, CXADR, CXCL1, CXCL5, DIPK1A, DLG5, DLK1, DUOX2, EFCAB11, EHF, EIF1B, EIF5, ELL2, EMC3, EML4, ENPP2, ETFB, EVL, FGFR3,
FOXC1, FOXN3, FUCA1, FXR1, GALC, GALNT6, GAPDH, GATA2, GATAD1, GGA1, GNA11, GNAS, GOLGA5, GOLGA8A, GOLT1B, GPD1L, HACD1, HDDC2, HEBP2, HLA-B, HLA-DRB1, HLTF, HMGB2, IFRD2, IFT122,
IFT52, IFT57, INAVA, INSR, JAG1, KDELR3, KPNA4, KRT19, KRT7, KYNU, LAPTM4B, LCN2, LMCD1, LTB, LTF, LXN, MAP7, MARCKS, MCF2L, MGP, MLF1, MLH1, MRPL40, MS4A1, MSMB,
MUC16, MUC4, NBL1, NDRG2, NEBL, NMD3, NME4, NPM1, NPRL2, NUSAP1, PARL, PAX5, PBX1, PCBP2, PDCD4, PDE4B, PEG10, PEG3, PFN2, PHF1, PHYH, PIP, PIP5K1B, PKIG, PLBD1,
POMZP3, PON3, POSTN, PPOX, PPT1, PRPF4, PSCA, PTBP3, PTX3, PXN, RAB31, RAB4A, RASGRP1, RBL2, RBM3, RFNG, RGCC, RGS5, RHOB, RNASE6, RNH1, RPL14, RPL36, RPL36AL, RPL39L,
RRP12, S100A10, S100P, SCG3, SCYL2, SEC13, SELENOP, SGPL1, SIDT1, SLC15A2, SLC22A4, SLC2A4RG, SLC7A8, SLC9D1, SNAP25, SPA17, SPARCL1, SPATA20, SPR, SRPRB, SRSF10, STATH, STEAP1, STXBP2, SVIL,
SYCP2, TADA3, TARBP1, TBC1D1, TBC1D16, TBC1D9, TBL2, TCL1A, TCN1, TFF1, TGFB1, TLE2, TLE5, TLK2, TM4SF1, TMEM135, TMEM14B, TMEM243, TMPRSS2, TMT1A, TNFAIP3, TNFAIP6, TOP2B, TPM4, TSPAN6,
TSPYL5, TUBB2A, TWSG1, TXNDC9, UCP2, USP7, VWF, WFDC2, YIPF5, YME1L1, ZBTB38, ZFP36L2, ZIC1, ZNF266, ZSCAN18, ZYX

Down-regulated or lower (247):
DUSP4, TMEM176B, PFKL, DNAJA3, C4BPA, F12, PGK1, PDLIM5, NOTCH1, SCGB1D2, S100A8, DNASE1L3, TYRP1, SCN3A, DCN, CXCL2, SERPINA1, MT2A, BICD1, FXYD3, CDH19, PELI1, DAPK1, LIPG, AMIGO2,
LGALS3BP, FZD10, SEMA6A, IFI6, SERPINA5, HABP2, ACKR3, CEMIP2, LPCAT1, PFKFB3, KDM5D, CCN3, GPER1, GEM, STAB1, LDHA, CHST15, CTSD, HSPB8, GPX2, GNAI1, HSPA6, IGF2BP3, PCNA, ISG15,
ADH1B, PLS3, CDO1, RNF6, HMGCS1, SLIT2, HSD17B2, FLRT3, KLK10, GPAA1, AGTR1, PTPRE, SLC43A3, MAFB, TRAPPC3, ITIH1, MFAP3L, SECISBP2L, EGR2, SMAD6, TFPI, AOC1, ZBTB20, SDC3, SPINK1,
PAPSS2, NLGN4X, KLK5, IFI44L, SERPINA4, LAMA3, NPIPB3, ERAP1, MAP2K1, PGGHG, TRIM5, GAL, ANKRD11, TPST2, TMEM70, SCGB2A2, MTUS1, VPS13A, LY6E, NDRG1, ANK2, TEK, JCHAIN, PLCB3, ST6GALNAC2,
NRN1, SFTPA2, MIA, COL14A1, GLS, PGAM1, SLC4A4, RCL1, MX1, MATN2, DKK3, ITPR3, MME, C1R, ZNF586, ALDH1A3, FGL1, TMEM100, NAB1, RPS4Y1, SLC75A1, PLK2, HBB, AHR, FGL2,
C1S, ATF3, ITPRID2, EGR3, FBXW7, MT1E, IFIT3, OLFML2A, ENO1, TRIB3, DUSP5, SACS, RGS3, LYVE1, FGB, MT1H, NTRK2, GSTM3, USP6NL, F2R, GPI, PXDN, CYP2E1, GBP1, CHEK2,
MRPS2, C7, PLAT, FCN3, HOMER1, NUDT9, CALCA, STC2, IFI30, MT1G, IFI27, ABLIM3, OGT, CRP, KBTBD11, SERPING1, CSRP1, P2RY14, TUBB2B, FABP1, SLCO1B3, SNCA, FYN, RAPGEF5, SLC30A1,
ATP6V1B2, SPRY2, CFH, NRP1, PTHLH, PDE2A, MAF, HES1, YTHDF3, RUFY3, CALML3, TSPAN7, QKI, CDH17, MOXD1, FKBP2, CAV1, CDKN2A, DUSP7, ABCA8, GPM6B, LAP3, CLEC3B, CRABP1, CASP1,
BST2, TGFBI, GGCT, ANKS1A, WDR47, PTP4A3, SLC2A1, RELN, SFTPB, EFEMP1, SYNM, AREG, UGT2B4, CNOT4, PHACTR1, CFI, SOX10, VDR, IFI44, DCPH1, PLEKHA5, KCTD12, ZNF518A, NPY1R, LBP,
NR3C1, DNAJB14, TMED5, FGA, FGG, CADM1, DIO1, CRHBP, GAS7, EXT1, DCLK1, NRCAM, HMGCR, SYBU, SFRP4, KDM3A, EIF1AY, EDEM1, STX3, PIEZO2, TFF3, FRMD4A

Set: Marimastat
